# CPC013 A549 6H-BRD-K68202742 (trichostatin a)-10.0

Organism: Homo sapiens
Source: Enrichr library LINCS L1000 Chem Pert
Set type: genes differentially expressed after treatment with a drug or compound
Resource: https://clue.io/

Up-regulated or higher (90):
AAK1, ABCC8, ACKR4, ADAMTS8, AGBL5, AIRIM, AKR1C2, APBB2, APOA1, APOOL, ARID4A, ARPP19, ATG3, ATP5MG, ATP6V0A1, ATP6V1G1, B9D2, BAX, BEX4, BMP8B, CAMK2B, CCKBR, CCNA1, CD80, CEP72,
CLEC16A, CLTB, COL18A1, CSF2RA, CXCL3, DAPK1, DBH, DNAH3, DNMT3L, DNTTIP2, DR1, DYNLL1, EEF1D, EIF4B, FAM114A2, GADD45A, GRK6, H2BC21, HDGFL3, HERC6, HMBS, HNRNPA3, HSPA1L, HSPH1, HTRA1,
IFNGR1, IFNW1, IGFBP1, IGFBP2, IGHM, IL13RA1, KIF18B, LHFPL6, MAP3K4, MELK, MYNN, NOLC1, NPBWR2, NR0B2, NR2E3, NSG2, PAGR1, PDIA6, PLS1, PROM1, PTPRC, PVALB, PVR, RAB3GAP2, RENBP,
RNH1, SLC17A7, TAF9B, TBX10, TDRD3, TEDC2, TF, THAP12, UCP3, USP19, VCAM1, WASHC3, XPNPEP3, ZNF451, ZNF821

Down-regulated or lower (105):
TMEM258 DHRS2 SNAPC5 MTCL1 CGGBP1 FKBP4 ATP6V0C XBP1 ZSCAN18 BICD1 USP14 DSP ABHD6 CASP3 ZNHIT3 TSPAN4 POLG2 CASKIN2 PKP1 ZNF232 DENR CACNB1 ERG28 DAXX IDH2
TNPO2 COA1 ERAP1 ARID5B FDFT1 APOB CRX PSMC6 B3GALT1 NPAS2 FBXO11 AGL SUB1 RFX5 ATP6V1C1 DNAH17 LYRM1 KDELR2 CCL5 NDN ZNF787 LHCGR GNAT3 AIMP2 FTSJ1
CDK19 EHMT1 IFNGR1 FOXD2 CDKN1C JMJD6 ZSCAN2 PRR15L AASDHPPT ZNF148 CRB1 ALX3 SH3BP5 CTRL CCDC81 ANK2 ZNHIT6 ADM BNC2 ARHGEF7 ATP6V0E1 OPLAH NQO2 ARAP2 BAHCC1
ARHGAP25 ELN ITCH DCAF6 ERGIC3 NMT1 ADRA1A BBS4 FGA NOSIP CHD3 OASL CRIM1 TAF6 ATP6V0A4 TMCO1 METRN RAC2 GNA15 ASPN TPI1 CCNB1 ZNF79 HSPG2 GLRX2
DNAJC4 ELK4 PSPH TLE6 ATP6V0E2
